Organism: Homo sapiens
Source: Harmonizome dataset NIBR DRUG-seq U2OS MoA Box Gene Expression Profiles
Set type: drug perturbation
Association: gene-drug perturbation associations by differential expression of gene following drug perturbation
Measurement: gene expression by RNA-seq

Increased expression (61):
- PMEPA1 (prostate transmembrane protein, androgen induced 1)
- RPL15 (ribosomal protein L15)
- TAGLN (transgelin)
- MRPL13 (mitochondrial ribosomal protein L13)
- RPL19 (ribosomal protein L19)
- APRT (adenine phosphoribosyltransferase)
- TMSB10 (thymosin beta 10)
- SERPINE1 (serpin family E member 1)
- RPS11 (ribosomal protein S11)
- RPL28 (ribosomal protein L28)
- MT2A (metallothionein 2A)
- UBC (ubiquitin C)
- RPL13A (ribosomal protein L13a)
- TIMP1 (TIMP metallopeptidase inhibitor 1)
- RACK1 (receptor for activated C kinase 1)
- NNMT (nicotinamide N-methyltransferase)
- MZT2B (mitotic spindle organizing protein 2B)
- RPL8 (ribosomal protein L8)
- CLPTM1L (CLPTM1 like)
- HRNR (hornerin)
- MAGED2 (MAGE family member D2)
- RPS18 (ribosomal protein S18)
- RPS19 (ribosomal protein S19)
- POLD4 (DNA polymerase delta 4, accessory subunit)
- C19orf33 (chromosome 19 open reading frame 33)
- GPX4 (glutathione peroxidase 4)
- RPL37 (ribosomal protein L37)
- PRAF2 (PRA1 domain family member 2)
- IER3 (immediate early response 3)
- FAU (FAU ubiquitin like and ribosomal protein S30 fusion)
- RPL26 (ribosomal protein L26)
- RPL31 (ribosomal protein L31)
- S100A6 (S100 calcium binding protein A6)
- MZT2A (mitotic spindle organizing protein 2A)
- RPL3 (ribosomal protein L3)
- MYH6 (myosin heavy chain 6)
- RPL10A (ribosomal protein L10a)
- RPL35 (ribosomal protein L35)
- C12orf57 (chromosome 12 open reading frame 57)
- CCDC169-SOHLH2 (CCDC169-SOHLH2 readthrough)
- CRYAB (crystallin alpha B)
- PHC2 (polyhomeotic homolog 2)
- RPL18A (ribosomal protein L18a)
- RHOC (ras homolog family member C)
- KRT17 (keratin 17)
- PDLIM4 (PDZ and LIM domain 4)
- SMIM29 (small integral membrane protein 29)
- S100A11 (S100 calcium binding protein A11)
- RPL18 (ribosomal protein L18)
- RPL12 (ribosomal protein L12)
- RPS25 (ribosomal protein S25)
- RPS2 (ribosomal protein S2)
- ATP5MC2 (ATP synthase membrane subunit c locus 2)
- BCL2L1 (BCL2 like 1)
- C5orf46 (chromosome 5 open reading frame 46)
- SERF2 (small EDRK-rich factor 2)
- KRT18 (keratin 18)
- SLC3A2 (solute carrier family 3 member 2)
- CDPF1 (cysteine rich DPF motif domain containing 1)
- LY6E (lymphocyte antigen 6 family member E)
- S100A2 (S100 calcium binding protein A2)

Decreased expression (14):
- DHRS2 (dehydrogenase/reductase 2)
- MAGED1 (MAGE family member D1)
- CENPM (centromere protein M)
- PDLIM1 (PDZ and LIM domain 1)
- DDIT4 (DNA damage inducible transcript 4)
- TPI1 (triosephosphate isomerase 1)
- EIF3E (eukaryotic translation initiation factor 3 subunit E)
- TUBB (tubulin beta class I)
- TACC3 (transforming acidic coiled-coil containing protein 3)
- RRM2 (ribonucleotide reductase regulatory subunit M2)
- JPT1 (Jupiter microtubule associated homolog 1)
- PGRMC1 (progesterone receptor membrane component 1)
- BIRC5 (baculoviral IAP repeat containing 5)
- ZRANB2 (zinc finger RANBP2-type containing 2)

Gene set: BD-25-SA37_1uM
Dose=1uM, 2-((5-chloro-2-((2-methoxy-4-morpholin-4-ylphenyl)amino)pyrimidin-4-yl)amino)-N-methylbenzamide, IGF-1R Inhibitors;Focal Adhesion Kinase (FAK) Inhibitors targeting PTK2 (Novartis, 9934347)
Link: https://pubchem.ncbi.nlm.nih.gov/compound/9934347
